Gene set: Combinatorial Cloud Uncovers Synergy GSE94783 1
Species: Homo sapiens
Database: Enrichr library RNAseq Automatic GEO Signatures Human
Study: GSE94783
Set type: genes differentially expressed between conditions of a GEO RNA-seq study

Up-regulated or higher (250):
NGFR, LATS2, SINHCAF, NDRG1, GADD45G, KRT80, ZFP36L1, GRPEL2, EPC1, CCDC174, EXOC4, DUSP10, PALLD, RYBP, BRD4, PELO, MAPK6, DDIT4, BACH1, RSRC2, MINPP1, FLVCR2, ZNF703, GDF15, RAD54L2,
EIF4A2, HECA, BHLHE40, CHST3, TGIF1, MYLIP, GNA13, ZBTB2, RBM15, PPP1R3B, PLEKHF2, HBP1, SPECC1L, ZNF844, FOS, ATF3, TSC22D1, RNF19A, CEBPG, ZC3H12A, EFNA1, ZBTB16, ZNF217, CDKN1B, PDZRN3,
ACVR1B, DUSP1, CLK1, ARL4C, WASF2, NR1D2, ADNP2, CBX4, TMPRSS2, B3GALNT2, DNAJB4, ZNF433, ZNF460, TGFBR3, FNIP1, ZNF598, TPM4, SIAH1, GNL3, WEE1, SOX4, BCL3, SRF, ZFP36L2, GBP1,
DUSP5, TSC22D2, TAB2, ZNF441, NEDD9, ZNF721, EPPK1, OSGIN2, BICRA, CXCL8, MARS2, CNN2, SCYL3, C1orf210, ZBTB21, KLF4, ZNF44, NR1D1, RRAGC, MAP3K1, ZRANB1, MYADM, CREBRF, RNF169, CNKSR3,
KDM6B, JUNB, TRIB1, ZNF548, ID2, ID3, HSPB1, CCNG2, MYH9, TAF5, CIART, PRDM4, ELF2, AMBRA1, MITF, NR4A1, CLIC4, KLHL28, PPP1R15A, H1-0, MORC3, PTP4A1, UBOX5, KLF6, EXPH5,
MCPH1, OTULIN, GZF1, DUSP2, CA12, TSKU, PCDH1, MAP3K14, IFFO2, MT2A, UNK, NFIL3, ATG14, MEF2D, ITPRIP, RNF144B, RERE, CREBZF, YPEL2, IRF1, DDIT3, FOXN2, FEM1B, FHL2, SMAD1,
NAB2, RABGGTB, CSRNP1, ENC1, JMJD1C, CCDC6, DAPK3, TBX3, PIM3, CIPC, KLHL24, SLC30A2, FAM13A, EIF2AK3, OSER1, PIM1, IFRD1, TAF1D, AMOTL2, PRPF39, KDM3A, IRAK2, SLC3A2, IRS2, RASD1,
RLF, ZYX, RP11-514P8.6, MIDEAS, NFKBIA, ZNF823, PER1, ACTB, ELF3, RARA, NAMPT, BICD1, IRF6, DUSP8, GBP2, LDLR, GCNT1, ZNF627, CTBP2, ACBD3, SLC25A25, FERMT2, UBALD1, VEGFA, ZBTB10,
TNFAIP3, HES1, SIAH2, KANSL1, TFEB, SWAP70, DIXDC1, LRIG3, OTUD1, ZNF625-ZNF20, RASSF3, VCL, ERN1, PMAIP1, JUND, HERPUD1, MT1X, JUN, ACTG1, CCN1, PDP1, PARD3, BICRAL, ZNF700, KLF11,
MIDN, TNFRSF12A, TBC1D30, RORC, PATL1, TRAF4, TUFT1, FEM1C, SHB, MAFG, TCIM, ARRDC3, ZNF628, CH507-42P11.8, CCDC59, BMF, MYCL, SKIL, PHF3, RP11-437B10.1, GADD45B, FAM47E-STBD1, IRF2BP2, ERRFI1, FOXP1

Down-regulated or lower (250):
ABCD3, ABCE1, ABHD15, ACTR3B, ADGRA3, AL589743.1, ALDH3A2, ALG14, ALG2, ALG8, AMIGO3, APH1B, APOL2, ARB2A, ARGLU1, ARHGAP11A, ARRDC4, ASF1B, ATAD2, ATP13A3, ATP6V0A1, ATPSCKMT, AURKA, B3GALT6, B4GAT1,
BCDIN3D, BRI3BP, C11orf71, C1RL, CANT1, CBLN2, CCDC127, CCNA2, CCNE2, CCNF, CCNYL1, CD274, CD46, CDC42SE1, CDC7, CDCA8, CHPF2, CNOT11, COX18, CPT2, CROT, CSTF3, CUL3, DCAF13, DCAF16,
DDX3X, DDX46, DENND6A, DGCR2, DGCR8, DHFR2, DHX36, DIDO1, DLG1, DNASE1L1, DOLK, DSCC1, DSEL, EDEM3, ELOVL6, ENPP5, ENTPD4, FAABTP, FAM111B, FASTKD1, FASTKD5, FBXO10, FBXO5, FBXO9, FEN1,
FICD, FLVCR1, FRMD8, FUCA1, FZD4, GCNT2, GET1, GLMN, GPAT4, GRHL2, GRK3, GTF2IRD2B, GTSE1, GXYLT1, H2AX, H2BC8, H3-3A, H3P6, H6PD, HBS1L, HEXIM1, HMGCR, HOMEZ, HSPA1L, HTR7P1,
IRGQ, ITGB1BP1, JAGN1, JKAMP, KIF20A, KIF3A, KIFC1, KPNA2, LARP4B, LCMT2, LMNB1, LPCAT1, LRRN1, LUC7L3, MAPK15, MAT2A, MCF2L, MEPCE, MFN1, MOGS, MTM1, MTR, MTURN, MYC, NBEAP1,
NDC80, NDUFC2, NECTIN1, NHLRC3, NKX3-1, NLRP2, NRARP, NT5DC2, NXPE3, ORMDL1, PAFAH1B1, PANX2, PARP1, PCF11, PCNA, PCNX4, PCYOX1, PCYOX1L, PDCD6, PEX11A, PEX11B, PEX11G, PIGM, PIGU, PIGW,
PIK3R3, PKD2, PMPCA, PNISR, POLR2B, PPID, PPP1R10, PPP2R1B, PPP2R5C, PREPL, PSMB2, PSMD12, PTPN3, QNG1, RAB1A, RAB6C-AS1, RBM14, RBM3, RBM4, RBM4B, RFC4, RLN1, RNF145, RP11-27I1.4, RRM2,
RSRP1, RWDD2A, SACK1D, SAMHD1, SCML1, SESN1, SGK3, SLC25A13, SLC25A16, SLC25A44, SLC29A3, SLC30A6, SLC33A1, SLC35B4, SLC35F5, SLC38A9, SLC45A3, SLITRK3, SMIM10L1, SNAP23, SNN, SRSF1, SRSF2, SUPT16H, SYNJ2BP,
TCEANC2, TDP1, TIMM21, TM9SF2, TMEM138, TMEM168, TMEM198B, TMEM41B, TNFRSF10D, TNFSF18, TP53INP1, TRA2A, TRAPPC1, TRIM52, TRMT1L, TSPAN17, TTC14, TTPAL, TUBA1A, TUBA1C, TUBB4B, TUBD1, TUSC2, TXNIP, UBE4B,
UFL1, UNC50, UTP11, UXS1, VANGL1, VPS33A, WDR37, WDR5B, ZBED1, ZC3H4, ZC3HAV1, ZDHHC12, ZFC3H1, ZFYVE27, ZNF226, ZNF248, ZNF302, ZNF326, ZNF347, ZNF493, ZNF552, ZNF559, ZNF658B, ZNF780B, ZNF793
